LJP005 HS578T 3H-PD-184352-0.37
Homo sapiens, Enrichr library LINCS L1000 Chem Pert

Set type: genes differentially expressed after treatment with a drug or compound
Resource: https://clue.io/

Up-regulated or higher (38):
- ADCY9 (adenylate cyclase 9)
- AGL (amylo-alpha-1,6-glucosidase and 4-alpha-glucanotransferase)
- AKR1B10 (aldo-keto reductase family 1 member B10)
- ASS1 (argininosuccinate synthase 1)
- CRABP1 (cellular retinoic acid binding protein 1)
- CRIP1 (cysteine rich protein 1)
- CXADR (CXADR cell adhesion molecule)
- CXCL8 (C-X-C motif chemokine ligand 8)
- DAPK1 (death associated protein kinase 1)
- DHRS2 (dehydrogenase/reductase 2)
- ENC1 (ectodermal-neural cortex 1)
- FBLN1 (fibulin 1)
- FGFR3 (fibroblast growth factor receptor 3)
- FXYD2 (FXYD domain containing ion transport regulator 2)
- GPNMB (glycoprotein nmb)
- GPRC5A (G protein-coupled receptor class C group 5 member A)
- IGFBP5 (insulin like growth factor binding protein 5)
- IMPA2 (inositol monophosphatase 2)
- KRT7 (keratin 7)
- LMO4 (LIM domain only 4)
- LYZ (lysozyme)
- MAGEA3 (MAGE family member A3)
- MAGEA6 (MAGE family member A6)
- MGP (matrix Gla protein)
- PEG3 (paternally expressed 3)
- PHACTR2 (phosphatase and actin regulator 2)
- PROM1 (prominin 1)
- PSCA (prostate stem cell antigen)
- RAD23B (RAD23 nucleotide excision repair protein B)
- S100A8 (S100 calcium binding protein A8)
- S100A9 (S100 calcium binding protein A9)
- S100P (S100 calcium binding protein P)
- SEL1L3 (SEL1L family member 3)
- SIK1 (salt inducible kinase 1)
- SKIC8 (SKI8 subunit of superkiller complex)
- SPP1 (secreted phosphoprotein 1)
- TNFAIP2 (TNF alpha induced protein 2)
- TOX3 (TOX high mobility group box family member 3)

Down-regulated or lower (51):
ALOX5AP, AREG, ARMCX1, AZGP1, CD24, COL3A1, COQ8A, CTSZ, CXCL12, CXCL14, DKK1, DUSP6, EGR3, EREG, ESD, EXOSC4, F3, FBN2, FOSL1, FZD7, GAL, GALNT3, GGCT, HLA-DQA1, HSPA2,
IGF2BP3, JUN, LRRN3, MAOA, ME1, MFAP2, MGLL, NES, NFE2L3, PFDN4, PHLDA1, PLEC, PODXL, PRDX2, RFTN1, RUBCNL, SELENBP1, SPRED2, SPRY2, SRI, TNFAIP8, TXN, TXNIP, VSNL1, WASHC4,
ZFP36L1
